# linc1261 experiment 51

Organism: Mus musculus
Source: LncRNA2Target, expression changes after lncRNA knockdown or overexpression

Genes that go up (9):
Arid5a, Cebpa, Jmjd6, Nefm, Nr1h3, Pmm1, Spin1, Uvrag, Zscan4c
